Osimertinib (mesylate)_BT-474
Homo sapiens, Harmonizome dataset Tahoe Therapeutics Tahoe 100M Perturbation Atlas

Osimertinib (mesylate) perturbation in BT-474 cell line (Tahoe Therapeutics)

Set type: drug perturbation
Association: gene-drug perturbation associations by differential expression of gene following drug perturbation
Measurement: gene expression by RNA-seq

Increased expression (100):
FTH1 ERBB2 NAMPT ACSS2 IGFBP5 TC2N DSPP CFB ZMYND8 HSPA5 MYH9 ANKRD36C HMGCS1 YPEL2 RNF19A PHLDB2 KDM7A TP53INP2 BASP1 RALGAPA2 CANX EGFR TOP2B SEMA3C TOP6BL
ZC3H11A PGK1 PTPRF HSP90B1 NCOA7 CD46 PDK3 HSPA8 KIF5B KDM3A CEP250 EZR HMGCR ORMDL3 CALR SCARB2 KIF16B TOB1 IQGAP1 MSMO1 GOLGA2 SEC23A TMEM45B CLTC CD164
FDFT1 CCNL1 GSDMB FAM13A ADARB1 PIK3R3 FADS2 BNIP3L RRBP1 ITGB1 FOS ELL2 TSC22D2 ASPH AHNAK IDI1 PNRC1 VAV3 SOD2 ATP1B1 HSP90AB1 HIF1A LMAN1 RNASE1 CALU
SLC7A2 MAL2 ARHGEF10 TMEM165 SETX ANKRD36 OSMR MLEC SPTAN1 ARHGAP29 TMED2 SFTPA2 NFKBIZ SDCBP FGB CEP95 ST6GAL1 KMT2C SRRM2 GPRC5A ARHGEF38 G3BP2 TMSB4X DUSP16 CLU

Decreased expression (100):
RPL19, RPL23, GAPDH, ACTG1, CDK12, YWHAB, RPL35A, IFI6, DTNA, THSD4, TMSB10, RAB7A, LPP, PTMA, AGAP1, RPS6, SP100, POTEF, RPL37A, CATSPERB, RPS8, TRPS1, TPT1, RPS3, STAT1,
HSP90AA1, CCND1, RPL31, TBL1XR1, RPS29, PARP14, PTK2, PFDN4, RPL12, ACACA, DNAH14, PSMB3, IMMP2L, RPL34, PRRC2B, NEDD4L, JMJD1C, LUC7L3, RPL8, VMP1, EIF5B, PTPRK, RPS12, RBM47, PPP6R3,
CUX1, RPLP1, SHANK2, RPL37, ZNFX1, EIF2AK2, ANKHD1, RPS24, CHCHD2, RPS6KB1, GRB7, PARD3, ARID4B, PMEPA1, RPS19, TUBA1B, PLSCR1, KRT8, ITCH, ANKRD11, HLA-B, RPS17, LOC102724023, PABPC1, RPL28,
RPS15, PITPNC1, RPL35, RPS16, RPL7A, GNB1, IFIH1, PMP22, INTS6, NDRG1, EFNA5, DENND1A, RPL9, MBD4, RAD51B, CEACAM6, RPL26, RPL36, EXOC4, GMDS, MDK, MLLT6, TPM4, LRRFIP1, RPL27A
